estradiol-5905
Homo sapiens, Harmonizome dataset CMAP Signatures of Differentially Expressed Genes for Small Molecules

Set type: small molecule perturbation
Association: gene-small molecule associations by differential expression of gene following small molecule perturbation
Measurement: gene expression by microarray

Increased expression (99):
- RELN (reelin)
- ETS2 (ETS proto-oncogene 2, transcription factor)
- EPHB2 (EPH receptor B2)
- JAK2 (Janus kinase 2)
- CYP2B7P (cytochrome P450 family 2 subfamily B member 7, pseudogene)
- SMG5 (SMG5 nonsense mediated mRNA decay factor)
- SYNE1 (spectrin repeat containing nuclear envelope protein 1)
- GNAS (GNAS complex locus)
- TMPRSS4 (transmembrane serine protease 4)
- RSPH14 (radial spoke head 14 homolog)
- WAS (WASP actin nucleation promoting factor)
- TNFRSF10C (TNF receptor superfamily member 10c)
- WNT16 (Wnt family member 16)
- CCT8L2 (chaperonin containing TCP1 subunit 8 like 2)
- PODNL1 (podocan like 1)
- ADGRA2 (adhesion G protein-coupled receptor A2)
- FHL1 (four and a half LIM domains 1)
- KRT6B (keratin 6B)
- PRSS53 (serine protease 53)
- STX7 (syntaxin 7)
- ETV7 (ETS variant transcription factor 7)
- CDKN2A (cyclin dependent kinase inhibitor 2A)
- ZNF235 (zinc finger protein 235)
- NFX1 (nuclear transcription factor, X-box binding 1)
- RORC (RAR related orphan receptor C)
- KCNAB1 (potassium voltage-gated channel subfamily A regulatory beta subunit 1)
- TFF2 (trefoil factor 2)
- STK24 (serine/threonine kinase 24)
- PLEKHS1 (pleckstrin homology domain containing S1)
- VWA5A (von Willebrand factor A domain containing 5A)
- LTC4S (leukotriene C4 synthase)
- SLC1A4 (solute carrier family 1 member 4)
- KLF2 (KLF transcription factor 2)
- SENP5 (SUMO specific peptidase 5)
- RNF17 (ring finger protein 17)
- DNMT3L (DNA methyltransferase 3 like)
- GJB3 (gap junction protein beta 3)
- SULT1C2 (sulfotransferase family 1C member 2)
- CEP295 (centrosomal protein 295)
- NFKBIB (NFKB inhibitor beta)
- IL11RA (interleukin 11 receptor subunit alpha)
- RAB3GAP2 (RAB3 GTPase activating non-catalytic protein subunit 2)
- HLA-C (major histocompatibility complex, class I, C)
- TDRKH (tudor and KH domain containing)
- PADI1 (peptidyl arginine deiminase 1)
- ADAM22 (ADAM metallopeptidase domain 22)
- MBNL2 (muscleblind like splicing regulator 2)
- TCN1 (transcobalamin 1)
- PML (PML nuclear body scaffold)
- PLAT (plasminogen activator, tissue type)
- GPRIN2 (G protein regulated inducer of neurite outgrowth 2)
- EPS15L1 (epidermal growth factor receptor pathway substrate 15 like 1)
- MGAT3 (beta-1,4-mannosyl-glycoprotein 4-beta-N-acetylglucosaminyltransferase)
- MET (MET proto-oncogene, receptor tyrosine kinase)
- PPP5C (protein phosphatase 5 catalytic subunit)
- ZFTRAF1 (zinc finger TRAF-type and ring finger containing 1)
- MADCAM1 (mucosal vascular addressin cell adhesion molecule 1)
- DTNA (dystrobrevin alpha)
- PADI3 (peptidyl arginine deiminase 3)
- RNF122 (ring finger protein 122)
- CADM3 (cell adhesion molecule 3)
- PGAM2 (phosphoglycerate mutase 2)
- UTP14A (UTP14A small subunit processome component)
- EGR3 (early growth response 3)
- CRTC1 (CREB regulated transcription coactivator 1)
- CFAP69 (cilia and flagella associated protein 69)
- PDE5A (phosphodiesterase 5A)
- TTC22 (tetratricopeptide repeat domain 22)
- HFE (homeostatic iron regulator)
- ATP9B (ATPase phospholipid transporting 9B)
- TBKBP1 (TBK1 binding protein 1)
- ATP1A2 (ATPase Na+/K+ transporting subunit alpha 2)
- GAD1 (glutamate decarboxylase 1)
- WHRN (whirlin)
- TM4SF5 (transmembrane 4 L six family member 5)
- FAM182B (family with sequence similarity 182 member B)
- CD22 (CD22 molecule)
- TMEM59L (transmembrane protein 59 like)
- TMEM259 (transmembrane protein 259)
- ZNF639 (zinc finger protein 639)
- RPS11 (ribosomal protein S11)
- MED25 (mediator complex subunit 25)
- MTCL2 (microtubule crosslinking factor 2)
- DDX3X (DEAD-box helicase 3 X-linked)
- F2RL3 (F2R like thrombin or trypsin receptor 3)
- MCM3AP (minichromosome maintenance complex component 3 associated protein)
- REC8 (REC8 meiotic cohesin complex component)
- RPS6KA2 (ribosomal protein S6 kinase A2)
- SFTPC (surfactant protein C)
- TSC22D2 (TSC22 domain family member 2)
- CELF2 (CUGBP Elav-like family member 2)
- SLC5A2 (solute carrier family 5 member 2)
- URB1 (URB1 ribosome biogenesis factor)
- RARA (retinoic acid receptor alpha)
- AAGAB (alpha and gamma adaptin binding protein)
- IQCC (IQ motif containing C)
- MLANA (melan-A)
- MST1 (macrophage stimulating 1)
- ZBTB22 (zinc finger and BTB domain containing 22)

Decreased expression (98):
- A1CF (APOBEC1 complementation factor)
- ACTA1 (actin alpha 1, skeletal muscle)
- APBB3 (amyloid beta precursor protein binding family B member 3)
- APLP1 (amyloid beta precursor like protein 1)
- ART1 (ADP-ribosyltransferase 1)
- AVPR1B (arginine vasopressin receptor 1B)
- BCL2A1 (BCL2 related protein A1)
- BCO1 (beta-carotene oxygenase 1)
- CABP5 (calcium binding protein 5)
- CACNG3 (calcium voltage-gated channel auxiliary subunit gamma 3)
- CBX8 (chromobox 8)
- CCDC71 (coiled-coil domain containing 71)
- CD74 (CD74 molecule)
- CEACAM4 (CEA cell adhesion molecule 4)
- CEND1 (cell cycle exit and neuronal differentiation 1)
- CETN1 (centrin 1)
- CLCA1 (chloride channel accessory 1)
- CORT (cortistatin)
- CPLX2 (complexin 2)
- CRLF1 (cytokine receptor like factor 1)
- DGAT1 (diacylglycerol O-acyltransferase 1)
- DTX2 (deltex E3 ubiquitin ligase 2)
- DUOX2 (dual oxidase 2)
- ELOA2 (elongin A2)
- EMP3 (epithelial membrane protein 3 (MAM blood group))
- ERCC6 (ERCC excision repair 6, chromatin remodeling factor)
- FAM30A (family with sequence similarity 30 member A)
- FCGRT (Fc gamma receptor and transporter)
- FKBP1B (FKBP prolyl isomerase 1B)
- GABRA2 (gamma-aminobutyric acid type A receptor subunit alpha2)
- GABRB2 (gamma-aminobutyric acid type A receptor subunit beta2)
- GIPR (gastric inhibitory polypeptide receptor)
- GNG13 (G protein subunit gamma 13)
- GNG7 (G protein subunit gamma 7)
- GPR21 (G protein-coupled receptor 21)
- GRAMD1C (GRAM domain containing 1C)
- HAO1 (hydroxyacid oxidase 1)
- HOXB2 (homeobox B2)
- HSD17B14 (hydroxysteroid 17-beta dehydrogenase 14)
- IFNA14 (interferon alpha 14)
- IFNA16 (interferon alpha 16)
- IGKV3-20 (immunoglobulin kappa variable 3-20)
- INHA (inhibin subunit alpha)
- KCNA3 (potassium voltage-gated channel subfamily A member 3)
- KCNIP2 (potassium voltage-gated channel interacting protein 2)
- KCNK10 (potassium two pore domain channel subfamily K member 10)
- KCNQ3 (potassium voltage-gated channel subfamily Q member 3)
- KCTD17 (potassium channel tetramerization domain containing 17)
- KLHL28 (kelch like family member 28)
- KLRG1 (killer cell lectin like receptor G1)
- LECT2 (leukocyte cell derived chemotaxin 2)
- LENEP (lens epithelial protein)
- MALL (mal, T cell differentiation protein like)
- MAPK10 (mitogen-activated protein kinase 10)
- NANOG (Nanog homeobox)
- NKX3-2 (NK3 homeobox 2)
- NMNAT2 (nicotinamide nucleotide adenylyltransferase 2)
- NYNRIN (NYN domain and retroviral integrase containing)
- OR2F1 (olfactory receptor family 2 subfamily F member 1)
- PALM (paralemmin)
- PARP3 (poly(ADP-ribose) polymerase family member 3)
- PCDH12 (protocadherin 12)
- PCOTH (prostate and testis expressed opposite C1QTNF9B and MIPEP)
- PLAC4 (placenta associated 4)
- PLTP (phospholipid transfer protein)
- POU5F1B (POU class 5 homeobox 1B)
- RAB40A (RAB40A, member RAS oncogene family)
- RASSF2 (Ras association domain family member 2)
- S1PR2 (sphingosine-1-phosphate receptor 2)
- SEMA6D (semaphorin 6D)
- SIPA1 (signal-induced proliferation-associated 1)
- SLAMF7 (SLAM family member 7)
- SLC12A5 (solute carrier family 12 member 5)
- SLC22A14 (solute carrier family 22 member 14)
- SLFN12 (schlafen family member 12)
- SOCS7 (suppressor of cytokine signaling 7)
- SPINK5 (serine peptidase inhibitor Kazal type 5)
- STAG3L4 (STAG3 cohesin complex component like 4 (pseudogene))
- STON1 (stonin 1)
- SULT4A1 (sulfotransferase family 4A member 1)
- TBC1D2 (TBC1 domain family member 2)
- TDRD12 (tudor domain containing 12)
- TEX14 (testis expressed 14, intercellular bridge forming factor)
- TMPRSS5 (transmembrane serine protease 5)
- TRDMT1 (tRNA aspartic acid methyltransferase 1)
- TTLL7 (tubulin tyrosine ligase like 7)
- UPP1 (uridine phosphorylase 1)
- USB1 (U6 snRNA biogenesis phosphodiesterase 1)
- VIPR1 (vasoactive intestinal peptide receptor 1)
- WDR62 (WD repeat domain 62)
- WFDC2 (WAP four-disulfide core domain 2)
- XCR1 (X-C motif chemokine receptor 1)
- YPEL1 (yippee like 1)
- ZFHX4 (zinc finger homeobox 4)
- ZNF329 (zinc finger protein 329)
- ZNF37BP (zinc finger protein 37B, pseudogene)
- ZNF423 (zinc finger protein 423)
- ZNF76 (zinc finger protein 76)
